PGR KO MOUSE GSE39920 CREEDSID GENE 3079
Mus musculus, Enrichr library TF Perturbations Followed by Expression

Study: GSE39920
Set type: genes differentially expressed after knockdown, knockout, mutation or overexpression of the named gene
Resource: http://www.ncbi.nlm.nih.gov/geo/

Up-regulated or higher (234):
Abcc3, Agrn, Alad, Anapc5, Anpep, Anxa5, Apcdd1, App, Arf5, Arl4c, Armc10, Arpc5, Asah1, Atp11a, Atp5if1, Blnk, Bsg, Btg1, C12ORF57, Calb1, Ccnd1, Cd24a, Cd81, Cdh16, Cfd,
Cfh, Cfl1, Chchd10, Clk1, Coa3, Cog6, Col1a2, Col4a2, Col6a1, Col6a2, Col7a1, Cox6c, Cox7a2l, Csnk1g2, Ctnnb1, Cuedc1, Cxcl12, Cxcl14, Cyb5b, Cyb5r3, Cyfip1, Cyp2e1, Dbndd2, Dbp, Ddah2,
Dsp, Dynll1, Eef1a1, Eef1d, Eef2, Efnb2, Efs, Lbp, Ehmt2, Elf3, Emp1, Ewsr1, Eya2, F3, Fam107b, Fam171a1, Fasn, Fcgrt, Fkbp4, Fmo1, Fn1, Fxyd3, Gaa, Gas5, Gbp7,
Gdf10, Gdpd3, Gjb2, Gpr12, Grb7, H2ac6, H2af-ps2, H2az1, H2az2, H2bc4, Hes1, Hmga2, Hmgcs1, Hmgn1, Hnrnph3, Hnrnpm, Hpgd, Hsp90ab1, Hspa8, Hsph1, Htra1, Dap, Id1, Id2, Ifitm3,
Igdcc3, Igfbp4, Igfbp6, Igk, Igkc, Igkj1, Igsf10, Il10rb, Islr, Itgb4, Itm2b, Itm2c, Jak2, Jchain, Kctd12, Krt12, Krt18, Krt19, Krt8, Krtap5-1, Laptm4a, Ldha, Lima1, Llgl2, Lpl,
Lsp1, Lum, Ly6e, Marcks, Mcam, Msx2, Muc1, Myadm, Myh14, Ncor2, Nedd4, Nisch, Npm1, Nr1d2, NR1I4, Nrep, Numa1, Ogt, Pabpc1, Papss1, Pdgfa, Pdxk, Phpt1, Pkp4, Plac8,
Plat, Pls3, Pltp, Pnrc2, Ppp2r2b, Ppp2r5a, Prnp, Prr13, Prss23, Psat1, Psmd3, Ptch1, Ptpn13, Ptprf, Ptprr, Ptprs, Rab20, Rack1, Ralbp1, Ramp3, Rev3l, Rin2, Rpl19, Rpl27a, Rpl37,
Rpl37a, Rpl41, Rpl6, Rpl7a, Rpl8, Rplp0, Rplp1, Rps11, Rps17, Rps2, Rps23, Rps26, Rps27a, Rps4x, Rps7, Rrbp1, S100a11, Scarb1, Scx, Sdhd, Serpine2, Shisa5, Slc15a2, Slc25a19, Slc27a1,
Slc3a2, Slc6a6, Smndc1, Smpdl3a, Sox7, Sprr2f, Srebf1, Add1, Tacstd2, Tgfbi, Tgif1, Tgif2, Thbs1, Thrsp, Thy1, Tkt, Tmem119, Tmem123, Tmem131, Tmem176b, Tmod3, Tnk2, Trak1, Trim25, Tspan8, Tuba8,
Ube2g1, Wdr6, Wdr81, Xist, Ybx1, Ypel3, Zfand6, Zfp36l1

Down-regulated or lower (308):
Fkbp5, Tnfrsf21, Atp6v0c, Gstm1, Ociad1, Cdk2ap1, Ubap2, Stim1, Snrpd2, Gtpbp4, Arglu1, Myl9, Hopx, AMD1P2, Hnrnpl, B2m, Wdr77, Stx12, Gsto1, Rpl7, Ckb, Ndrg2, Arpc2, Srm, Cdkn1c,
Ybx3, Dnajc8, Ubc, Wdr1, Irf6, Lgalsl, Sgk1, Tagln, Isg20, Wnt11, Tmem165, Slc12a2, Rbm15, Ddx39b, Cldn3, Cd14, Crip1, Ets2, Gstm2, Acot7, Gmfg, Anp32b, Tnpo1, Slc29a1, Cystm1,
Sun2, Myl12a, Coro1c, Stx18, Cnn3, Slc25a11, MT2A, Hspe1, Ywhaz, Cox6a1, Gas1, Golph3, B4galt1, Ppp1cc, Lrp2, Klf10, Ahnak, Capza2, Cox7c, Gstm3, Ubqln2, Ppl, Ggct, Ezr, Tuba1b,
Atp6v0e2, Pkdcc, Ptk2b, Cd9, Adh5, Clic4, Mthfd2, Jund, Gys1, GGTA1P, Itih5, Actb, Tiparp, Atp6v1b2, Rps3, Pex11a, Pcbp1, Enpp1, Sat1, Fzd2, Acta2, Btf3, Plpp3, Fermt2, Pnmt,
Gsn, Acot1, Sparc, Cd74, Fxyd1, Psma2, Timm17a, Nucleolin, Wbp1l, Cox5b, Hdc, Spsb1, Atp1a1, Tubb2a, Msx1, Cyb5a, Ramp1, Gpx3, Anxa4, Igf1r, Vcl, Polr2l, H3c11, Sec13, Lamp2,
Ptgis, Ctsd, Des, Gpc4, Parn, Ubb, Mmut, Apoe, Bri3, Penk, Nars1, Atf4, Usp2, Clcn5, Pam, Gorasp2, Hspa5, Sox17, Cd47, Nbl1, Plet1, H1f0, Cavin3, Elovl5, Sec11a,
Rrs1, Nelfe, St6galnac2, Plscr1, Tle1, Ppia, Col4a1, Hsd11b2, Sinhcaf, Mrfap1, Cdo1, Ilk, Dctn6, Ccng1, Hoxa11, Calu, Slc2a3, Myd88, Cct7, Acsl4, Gars1, Kcnk1, Pdlim3, Azin1, Actg1,
Furin, Errfi1, Sec23b, F2r, Rasd1, Bcat1, Rhob, H3f3b, Pmp22, Hsp90aa1, Aqp2, Atp6v1a, Pdk3, Ssr3, Npl, Lrrc59, Nfil3, Rpl5, Atraid, Lims1, Timp3, Atp1b1, Hint1, Anxa2, Bcl2l1,
Ihh, Med22, Xpnpep1, Cd99, Cpe, Eif3d, Hbegf, Tuba1c, Zfp36, Galnt1, Polr2m, Slc25a48, Ndrg1, Cndp2, Comt, Surf4, Tmed7, Anxa1, Nhp2, Hnrnpll, Odc1, Marchf6, Ndfip1, Acta1, Myh11,
Nf2, Pigr, Rbm3, Septin9, Cs, Cdca7, Nfkbia, Cdc42se2, Snrpb, Pla2g10, Tpm1, Cited2, Sdhb, Gps1, Txnip, Actc1, Srsf2, Eif4g3, Polr2k, Serinc3, Sec61a1, Lmo7, Pdzk1ip1, Foxo3, Mrps7,
Tmsb4x, Ahcyl1, Hif1a, Mylk, Actg2, Caprin2, Ctps1, Tsr1, Mat2a, Ppp3r1, Dstn, Postn, Copb2, Hspb8, Spock2, Pim3, Rdx, Calm1, Rps19, Ywhab, Msrb1, Frmd6, Ank1, Rgs2, Serp1,
Nop10, Pfkfb3, S100a6, Smoc1, Txnrd3, Degs1, Inmt, Calm2, Eif4a1, Prdx6, Slc35b1, Adipor2, Twist2, Tfcp2l1, Cyp26a1, Acss1, Leprot, Zdhhc3, Etnk1, Eif1, Fth1, Zbtb16, Psma6, Gata2, Pdlim1,
Sfrp2, Dnaaf10, Taf10, Rps6, Pnkd, Kif5b, Hspa1b, Rpl21
